# GENES_CORRELATED_WITH_MN1_DEPENDENCY

Organism: Homo sapiens
Source: MSigDB 2026.2.Hs, computational perturbation signatures

Genes correlated with the sensitivity to CRISPR knockdown of gene MN1. The procedure to generate this gene set is as follows: we began by generating a CRISPR sensitivity vector using the negative relative cell viability readouts from the DepMap CRISPR screen (release 25Q3, Broad Institute) for gene MN1. We aligned this dependency data with DepMap global mRNA expression data (CCLE mRNA, release 25Q3), retaining only the 1,106 cell lines present in both datasets. The overlapping samples were randomly partitioned into a Training Set (66%) and a Test Set (34%). Using an information-theoretic association metric, we quantified the association between the CRISPR dependency target and the mRNA expression of every gene in the training set. This process ranked genes based on how closely their expression aligned with the specific gene MN1 CRISPR dependency. Subsequently, we performed a gene set optimization procedure. Using varying numbers of the top-ranked genes we constructed candidate gene signatures. We then computed the association of their ssGSEA-derived enrichment scores against the CRISPR target, and identified the gene set size that maximized the association score in the training data. This procedure defined the final genetic perturbation-based gene set for gene MN1. Finally, we validated the gene set against the target in the test set to ensure it exceeded a minimum association threshold (0.20).

Members (85):
- GOLGA7 (golgin A7)
- ZNF564 (zinc finger protein 564)
- ZNF358 (zinc finger protein 358)
- ZCCHC17 (zinc finger CCHC-type containing 17)
- RNF139 (ring finger protein 139)
- TMEM222 (transmembrane protein 222)
- RAB5A (RAB5A, member RAS oncogene family)
- TMEM50A (transmembrane protein 50A)
- MAGI2 (membrane associated guanylate kinase, WW and PDZ domain containing 2)
- MARK4 (microtubule affinity regulating kinase 4)
- TP53INP2 (tumor protein p53 inducible nuclear protein 2)
- ATP6V1G1 (ATPase H+ transporting V1 subunit G1)
- SSR2 (signal sequence receptor subunit 2)
- TRAPPC2B (trafficking protein particle complex subunit 2B)
- EMC3 (ER membrane protein complex subunit 3)
- SERAC1 (serine active site containing 1)
- NAPA (NSF attachment protein alpha)
- ARPC4 (actin related protein 2/3 complex subunit 4)
- MGST3 (microsomal glutathione S-transferase 3)
- SMIM10L2B (small integral membrane protein 10 like 2B)
- NUCB1 (nucleobindin 1)
- MTFR1L (mitochondrial fission regulator 1 like)
- MYPOP (Myb related transcription factor, partner of profilin)
- AKAP8L (A-kinase anchoring protein 8 like)
- UBL3 (ubiquitin like 3)
- RNF5 (ring finger protein 5)
- DACT3 (dishevelled binding antagonist of beta catenin 3)
- ATP2B4 (ATPase plasma membrane Ca2+ transporting 4)
- ELOF1 (elongation factor 1)
- C3orf80 (chromosome 3 open reading frame 80)
- ST6GALNAC6 (ST6 N-acetylgalactosaminide alpha-2,6-sialyltransferase 6)
- TFPT (TCF3 fusion partner)
- ATP6V1D (ATPase H+ transporting V1 subunit D)
- ATP6V1E1 (ATPase H+ transporting V1 subunit E1)
- TMEM263 (transmembrane protein 263)
- BTD (biotinidase)
- PRKCSH (PRKCSH beta subunit of glucosidase II)
- YPEL4 (yippee like 4)
- JAZF1 (JAZF zinc finger 1)
- NATD1 (N-acetyltransferase domain containing 1)
- PNMA1 (PNMA family member 1)
- RRAGC (Ras related GTP binding C)
- PSMB4 (proteasome 20S subunit beta 4)
- BLOC1S3 (biogenesis of lysosomal organelles complex 1 subunit 3)
- GNAQ (G protein subunit alpha q)
- TMEM60 (transmembrane protein 60)
- SOCS5 (suppressor of cytokine signaling 5)
- GOLGA5 (golgin A5)
- SEC31A (SEC31 homolog A, COPII component)
- WDR83OS (WD repeat domain 83 opposite strand)
- MAGED1 (MAGE family member D1)
- ATRAID (all-trans retinoic acid induced differentiation factor)
- ZNF181 (zinc finger protein 181)
- SEC13 (SEC13 homolog, nuclear pore and COPII component)
- ZNF16 (zinc finger protein 16)
- SYNC (syncoilin, intermediate filament protein)
- TMEM230 (transmembrane protein 230)
- KRTCAP2 (keratinocyte associated protein 2)
- TBC1D23 (TBC1 domain family member 23)
- COX6C (cytochrome c oxidase subunit 6C)
- DERPC (DERPC proline and glycine rich nuclear protein)
- ACOT1 (acyl-CoA thioesterase 1)
- RIMOC1 (RAB7A interacting MON1-CCZ1 complex subunit 1)
- USP27X (ubiquitin specific peptidase 27 X-linked)
- SELENOK (selenoprotein K)
- SLC35A5 (solute carrier family 35 member A5)
- SYF2 (SYF2 pre-mRNA splicing factor)
- GPHRA (golgi pH regulator A)
- LIN37 (lin-37 DREAM MuvB core complex component)
- CBLB (Cbl proto-oncogene B)
- HEXA (hexosaminidase subunit alpha)
- POFUT2 (protein O-fucosyltransferase 2)
- SNX16 (sorting nexin 16)
- RAMAC (RNA guanine-7 methyltransferase activating subunit)
- PSENEN (presenilin enhancer, gamma-secretase subunit)
- SCP2 (sterol carrier protein 2)
- CRIPT (CXXC repeat containing interactor of PDZ3 domain)
- RPL24 (ribosomal protein L24)
- ATP6V1A (ATPase H+ transporting V1 subunit A)
- ZNF34 (zinc finger protein 34)
- SIRT2 (sirtuin 2)
- BAALC (BAALC binder of MAP3K1 and KLF4)
- VIRMA (vir like m6A methyltransferase associated)
- SWI5 (SWI5 homologous recombination repair protein)
- BBOF1 (basal body orientation factor 1)
